KU-C103898N
Homo sapiens, Enrichr library LINCS L1000 Chem Pert Consensus Sigs

Set type: genes differentially expressed after treatment with a drug or compound
Resource: https://maayanlab.cloud/sigcom-lincs/#/Download

Up-regulated or higher (245):
FOXG1, HGH1, SEMA5A, WIF1, PMP2, FOXF1, CDC42EP4, RGS1, ZIC1, CCL5, S100A2, LYPD3, AMPH, PRDX2, SLC22A4, CCL4, HMG20B, WDR1, MYDGF, SOBP, PPARG, CAST, FAM86B1, OXTR, CHL1,
CCND1, CAPNS1, GREM1, RCN1, PRKCH, PUF60, PLSCR3, PDE4D, IRAK1, THEM6, PLPP2, ATP5F1D, MAMLD1, BIN1, HBD, TMEM158, DENND5A, CD9, TIMM17B, DNAJA3, LTBP3, MYBPC2, AMDHD2, IFRD2, CCNF,
GPAA1, PLGRKT, STXBP2, MYBPC1, SH3BGR, TNIK, JPT1, TAPBP, PDE4DIP, XPNPEP1, USP13, MYH9, MUC16, SLC44A1, COL5A2, HOPX, B9D1, NDUFB11, COX5A, EPN2, TPD52, DUSP5, FSTL1, BASP1, ATP9A,
NBL1, ZNF586, EIF5A, PITX1, SCRIB, FASN, GLTP, TNNC1, PLCE1, SEC14L1, LRIG1, TGFB1I1, GNAS, MNAT1, FKBP11, PON2, FTH1, CCDC86, KRT7, LOXL2, TRPS1, TUBB2B, KCNN2, PTCH1, MB,
APOBEC3B, PPP1R16B, KRT13, TXNDC9, TMEM184B, UCP2, MLPH, PLP1, BHLHE41, PHLDA1, MFSD12, CLU, ABHD11, EMP2, CYP4B1, SPRR3, ATP5F1E, HEY1, CSTB, APBA3, GPM6B, TYRP1, LGALS3, FN1, GRIA2,
ITPKB, BAALC, PCSK1, ERAP1, MICALL1, QKI, PPP2R2B, BCL2A1, CCSER2, BTBD1, TGFA, PPDPF, CCND2, TREM1, PITPNC1, AQP3, NR2F1, MGRN1, BANP, TPI1, SUCLG2, MBOAT7, ARPC4, SPRY1, ATP1A2,
CTSW, BPIFA1, COL6A2, SEMA6A, CTNND2, ITGA3, SCG5, CAPN2, CYC1, MKNK2, VEGFA, CRIP2, LAMP1, NEBL, LIMCH1, TBC1D31, SCARA3, DTNA, LRRC17, KLHL41, CDK2AP2, GRINA, ENO3, TCIM, PRKAR2A,
DIO2, MSLN, HSPA8, FA2H, ACTA1, ENO2, SF3A2, SATB2, CHI3L2, GYG1, WDR7, GPI, LRP4, KLRK1, CSPG5, ATP6AP1, CX3CR1, PODXL, FGF2, AKR7A2, SALL1, COX7C, TNS3, MAGEA1, POLR2E,
CNP, BOP1, NFIB, ATP5PD, KCNJ2, RHBDF1, PTX3, METRN, PLXND1, PIP4K2A, PPOX, DIRAS3, OLIG2, UQCRH, LPL, PFKP, SLC4A4, PPL, PTPRD, SLC25A37, GPX4, PRUNE2, SCAMP4, FABP7, PTPRN2,
UAP1L1, COX7B, TCTA, SLC7A11, MAP2K2, DHRS11, REEP5, DHDDS, FCGR3B, KLHL2, HINT1, JMJD6, TLE5, TNFSF11, DENND2D, PLIN2, CACNA1D, TMEM63A, RNF187, PACSIN3

Down-regulated or lower (249):
MGP, NUDT1, NCKAP1L, GAS6, SUN1, RECK, C3, PTGIS, IFI27, FBLN2, AEBP1, RNASET2, OLFM4, PALLD, NEFM, SULT1C2, FCGRT, ZNF165, PLS3, AZGP1, KRT23, LGMN, CNN1, GLRX, IFT57,
REG1A, MEF2C, PAFAH1B1, CFI, BCL11A, SFRP1, FGD6, HYAL1, TAGLN3, LGALS2, OSR2, FILIP1L, HMGN4, TUFT1, KMO, PSMF1, CFB, SKP2, FADS3, CD1D, ATP1A1, CALM3, SERPINB2, ATP10D, GLS,
GPX3, ASPN, GSTA4, NT5E, STX3, DDX60, SERPINA3, LAIR1, TOMM70, MYRF, FAM3C, CXCL10, TAF15, CLEC10A, AGTR1, EFEMP1, PLAC8, FRMD4B, MAOA, IFI16, MMP7, IRF8, THBS2, CCN5, DIPK1A,
DLST, ARTN, CD200, CSTA, CALD1, SERPINA5, EFNA1, RGCC, SEC23A, DEPP1, SERPINE2, MFAP5, CXCL14, LMOD1, HERC5, ANXA4, CRYBG1, TTF2, ALDH1A1, PDZK1IP1, LTB, RHOD, AOX1, HGD, PTHLH,
TNXB, NCF2, VTCN1, P3H2, AMIGO2, ELAVL4, CEACAM6, SLC39A14, LGALS4, CD48, EXT1, TMEM14A, IGFBP2, TOP2A, AKR1C1, RARRES2, CCN2, SERPING1, RAD23B, PLA2G2A, PNMA8A, SFRP4, AKR1C3, F13A1, IFNGR1,
TFF2, FEZ1, TNFSF10, SLIT3, CTSZ, RAB11FIP1, GATA6, MX1, DNM1L, SNAI2, TRAPPC3, TMEM176A, PTGER4, MOAP1, AOC1, COL15A1, DEFB1, PYCARD, DPYSL2, CAV2, DKK1, GCNT1, STMN2, MS4A6A, CLDN1,
APOA1, GPX2, TGFBR2, FCGR2B, MYO1B, CLEC3B, PSMB9, VPS72, C7, PMM2, JAG1, CLTB, C4BPB, ACKR1, S100A8, TM4SF5, ELOVL4, ITGB2, CYP1B1, RBP4, F2RL1, KCTD12, TMEM176B, SNX10, SGK1,
CTSV, ANXA10, HDAC9, KLF4, ADIPOR2, AREG, WT1, GPNMB, MYH11, DSE, GSTM3, CTSG, HSD17B6, UTRN, FOSB, AKR1C2, GALNT3, EIF3M, ALDOB, BLNK, AKR1B10, CHRDL1, GSDMB, ZFP36L2, DMBT1,
ELK3, BIRC3, PLAU, IRS1, FBLN1, SIRPA, TMEM123, FAP, IFI44, TRIM22, SPINK2, PELI1, TMEM106B, GBA3, ISG15, FLRT3, GSTA1, CES1, PIM1, KRT19, APOB, CST3, ADA, NUPR1, MYB,
CALCOCO2, ADAMTS1, CXCL11, USP15, HHEX, DCN, DSG3, HOXC6, CAV1, S100A9, FABP6, CILP, KRT14, PRELP, ADGRG6, SINHCAF, CASP10, SERPINF1, VNN1, AMOTL2, COMP, IGFBP6, CD164, NR0B1
